# PRKCA CPC018 SKB 24H:BRD-K05361803-001-01-3:10

Organism: Homo sapiens
Source: KEA3, L1000FWD kinase drug targets library
Content: genes that change under drugs that target the kinase (L1000)

Genes (432):
ABCC3, ABLIM1, ACSL5, ADAM12, ADD3, ADGRL2, ADH1B, AHSP, AKAP12, AKR1C1, AKR1C2, AKR1C3, ALAS2, ALDH1A1, ALDH1A2, ALDH1A3, AMFR, AMIGO2, ANO1, ANPEP, ANXA10, AOC3, APBB2, APOBEC3B, APOC1,
APOE, AQP3, ARHGAP26, ARL6IP1, ARPC1B, ASB13, ATP2B1, ATP6V0E2, ATP6V1B1, ATP8A1, AZGP1, BCL11A, BCL2A1, BEX4, BRD4, C3AR1, CA1, CA12, CA2, CALD1, CAPG, CARMIL1, CCL18, CCNB1IP1, CCND2,
CCT2, CD24, CD320, CD69, CD8A, CD93, CD99, CDC20, CDC25B, CDC42BPA, CDH5, CDH6, CHD7, CHP1, CHST15, CIB1, CIT, CKS2, CLDN1, CLDN3, CLDN4, CLIC3, CLIC5, COL13A1, COL14A1,
COL16A1, COL18A1, COL1A1, COL5A1, COLEC12, COPS7A, CORO1A, CRABP2, CRISPLD2, CRLF1, CRYAB, CST7, CTSS, CXCL9, CYB5A, CYFIP2, CYP51A1, DAAM1, DACH1, DCN, DCP2, DDOST, DDX3X, DDX3Y, DDX47,
DEGS1, DFFB, DIO2, DKK1, DLX2, DNAAF1, DNAJA3, DNAJB2, DNAJC12, DST, EFEMP1, EFHD2, EGFL6, EGR2, EIF1AY, ELN, EMP1, ENOSF1, EPHA4, EPHB2, EPHB6, ESRP1, ETFB, ETS1, F2RL1,
F3, FABP4, FABP5, FAM168B, FARP1, FBL, FBLN1, FBLN5, FBXO28, FCGBP, FDPS, FERMT1, FGFR1, FN1, FOSB, FST, FUCA1, FZD5, FZD7, GABBR2, GALNT1, GALNT11, GALNT14, GARRE1, GAS6,
GBP2, GDF15, GLDC, GLG1, GLS, GLUL, GNAS, GPX1, GRAMD1B, GSTM3, GSTT1, GUSB, HAL, HAT1, HBB, HBD, HBEGF, HERC5, HIGD1A, HLA-DOB, HLA-DPB1, HMGA1, HOXB2, HOXC10, HOXC6,
HPGD, HS3ST2, HTR2B, IDI1, IER2, IER5, IFT122, IFT25, IGF1, IGFBP2, IGFBP5, IGFBP6, IGHD, IGHM, IGKC, IGKV1-5, IGKV4-1, IGSF3, IL1R2, IRX5, ISG20, ITGA7, ITM2A, ITPR1, KCNJ15,
KCNMA1, KDM5D, KDM6A, KIF20A, KIT, KLF10, KLHL21, KLK6, KLRK1, KRT14, KRT18, KRT19, KRT23, KRT4, KRT7, KRT8, KYNU, LACTB2, LAMA4, LAMC2, LAMP3, LAPTM4B, LAPTM5, LAT2, LIMCH1,
LMO2, LOX, LRRC17, MAFB, MAGEA12, MAGEA3, MAGEA6, MAGOH, MAN1A1, MAOB, MAP4K4, MBNL2, MCAM, MCTP1, MECOM, METRN, MFAP5, MIR22HG, MKNK1, MME, MMP12, MNAT1, MRPL19, MRPS16, MRPS28,
MRPS35, MSMB, MSX1, MT1E, MT1F, MTCL1, MTUS1, MUC16, NCK1, NDNF, NEAT1, NEDD4L, NEDD9, NEFH, NEFL, NEFM, NFIB, NGRN, NOTCH1, NPR3, NQO1, NR4A1, NRGN, NRIP3, NT5DC2,
NTRK2, NTS, NVL, OAT, OLFM1, OLFM4, OSBPL8, P4HA1, PAGE4, PAK3, PANK3, PAPSS2, PCLAF, PCSK1, PCSK5, PDGFD, PECR, PHLDA2, PLA2G2A, PLAC8, PLBD1, PLCB1, PLSCR3, PLXNA1, PODXL,
POLR1D, PON3, PPP1R15A, PPP3CA, PRG2, PRKCB, PRMT1, PRSS21, PSD3, PSMB8, PSMB9, PYGL, QKI, RBM15B, RBP1, REEP1, REEP5, REL, RELB, REPIN1, RETREG1, REXO2, RGS1, RGS5, RHOBTB3,
RNF128, RNF38, RPL22, RPS4Y1, RPS5, RRS1, SATB2, SCD, SCG2, SCG5, SCGB1A1, SCGB2A2, SCNN1A, SCO2, SEC61G, SEL1L3, SEMA3B, SERHL2, SERPINA1, SERPINA5, SFN, SH3YL1, SHB, SINHCAF, SIRT1,
SLC11A2, SLC12A8, SLC1A1, SLC20A1, SLC39A8, SLC47A1, SLC4A1, SLC5A3, SLC6A6, SLCO1B3, SMAD3, SMAD6, SMARCA2, SMC1A, SNRPF, SOD2, SOX17, SOX9, SPATA20, SPINK1, SPINK2, SPON1, SPRY1, STAB1, STUB1,
SUB1, SUN1, SYNM, SYT11, TACSTD2, TAF1D, TASOR, TBC1D31, TBL1X, TCF21, TCF7L2, TEAD4, TESC, TFAP2B, TFPI2, TGM1, TGM2, TIMELESS, TIMP3, TLE2, TLR4, TMF1, TMX4, TNC, TNFRSF10B,
TNFSF4, TNNC1, TNS1, TOB1, TPD52, TPK1, TPM4, TPSB2, TREM1, TSPAN12, TSPAN6, TSPAN8, TTC3, TUBB6, TUSC3, TXNIP, TYMS, UBE2A, UBE2B, UBR7, UCHL1, VCAM1, VGLL1, WASF1, WDTC1,
WFDC2, XIST, YKT6, YTHDF1, ZBTB18, ZC3H11A, ZFP36L1
